Organism: Homo sapiens
Source: Enrichr library RNA-Seq Disease Gene and Drug Signatures from GEO
Set type: genes differentially expressed between conditions of a GEO RNA-seq study
Resource: http://www.ncbi.nlm.nih.gov/geo/

Up-regulated or higher (497):
ABHD2, ABHD4, ABLIM1, AC010970, ACADVL, ACTB, ACTG1, ACTN4, ADAM10, ADAM9, ADGRF1, AGFG2, AGRN, AHNAK, AJUBA, AKR1B1, AKR1C2, ALDH1A3, ALDH1B1, ALDH3A1, ALDH3B1, ALPG, ALPP, ALS2CL, AMFR,
AMOT, AMOTL2, ANAPC16, ANKRD13A, ANO6, ANPEP, ANXA11, ANXA4, ANXA8, ANXA8L1, AP000769, APLP2, APMAP, APOBEC3B, APOBEC3C, APOL6, AQP3, ARAP1, ARFGAP1, ARHGAP18, ARHGAP23, ARHGDIB, ARID5B, ARRB1, ASAH1,
ASS1, ATG9B, ATP13A3, ATP8B1, ATP9A, ATXN10, B2M, B4GALT1, BAG1, BCAM, BCAS1, BIRC3, BMF, BMP1, BPGM, BTG1, C1QTNF6, C6orf132, CACNG4, CALCOCO1, CALD1, CALR, CAMK2N1, CASTOR3P, CAV1,
CAVIN1, CBLB, CBX6, CCDC80, CCN1, CD109, CD24, CD55, CD9, CDA, CDC42EP3, CDC50A, CDH1, CDKN2B, CES2, CHP1, CHPF, CITED2, CLDN1, CLDN4, CLIC4, CLIP4, CLU, CNN2, CNOT12,
COL12A1, COL16A1, CPAMD8, CREB3L2, CRIM1, CTDSP2, CTIF, CTNND1, CTSA, CTSD, CTSH, CTSV, CUL4B, CXCL16, CXXC5, CYBRD1, CYP1B1, CYP51A1, CYRIA, CYTH3, DAB2, DAG1, DAPK1, DAZAP2, DDIT4,
DDR1, DDX17, DEGS1, DHCR7, DHRS3, DKK1, DNAJB2, DOCK11, DOCK8, DRAM1, DSTN, ECH1, EEIG1, EFCAB14, EIF4A2, ELF3, EPB41L1, EPPK1, EPS8L2, ERBB2, ERBB3, ERBIN, ERG28, ERGIC3, ERMP1,
ESYT2, EXT1, F11R, FAM107B, FAM114A1, FBLN1, FBP1, FBXO32, FDFT1, FDPS, FHL2, FILIP1L, FLNA, FRK, FSTL1, FSTL3, FTH1, FTL, FXYD3, FYN, FZD2, G6PD, GABARAP, GABARAPL1, GABRE,
GADD45A, GALNT1, GALNT2, GALNT7, GANAB, GAS6, GATA2, GBP2, GDE1, GLUL, GNAS, GOLGB1, GOLPH3, GPC1, GPR107, GPRC5A, GPRC5B, GPX4, GRAMD2A, GRN, GSN, GSTK1, GSTM3, GSTM4, GSTP1,
GTF2IP4, HACD2, HDAC5, HEG1, HLA-A, HLA-B, HLA-C, HLA-E, HMGCR, HMGCS1, HPS5, HSP90B1, HSPA5, HSPB1, HSPG2, ICAM1, IDH1, IFNGR1, IGFBP3, IGFBP5, INHBB, INPPL1, INSIG1, ITGB8, ITGBL1,
ITM2B, JAK1, JDP2, JPH2, JUND, JUP, KDM1A, KLF5, KLHL24, KLHL5, KLK5, KRT13, KRT16, KRT19, KRT7, KRT8, LAMA5, LAMB2, LAMC1, LAMP1, LAMP2, LAPTM4A, LENG8, LGALS3, LGALS3BP,
LIMA1, LIMCH1, LIPH, LITAF, LMO7, LOXL4, LRP10, LRRC61, LUZP1, MAB21L4, MAGED1, MAGED2, MAL, MAN1A1, MARCKS, MARCKSL1, MATN2, MBNL2, MBTPS1, MEGF6, MFSD1, MGP, MMP14, MOSPD1, MSMO1,
MTRNR2L1, MTRNR2L12, MTRNR2L8, MUC1, MUC16, MUC20, MUC4, MVD, MVP, MYADM, MYH14, MYH9, MYL12A, MYL6, MYO6, MYOF, NABP1, NBR1, NCOA4, NCOA7, NDFIP2, NECTIN2, NEDD9, NEURL3, NPEPPS,
NPTXR, NR2F2, NTN4, NUCB1, OAT, OBSL1, OCLN, OLFML2A, OLR1, OPN3, OS9, OSBPL9, OTUD1, P4HB, PACSIN2, PAQR7, PARP14, PAWR, PBXIP1, PCDH7, PDCD4, PDE4DIP, PDGFB, PDGFD, PDIA3,
PDIA4, PDLIM1, PGRMC2, PHACTR2, PIEZO1, PIK3C2B, PIK3IP1, PINK1, PJA2, PKN2, PLAAT3, PLCD3, PLEKHA6, PLK2, PLS3, PLXNB1, PLXNB2, PNPLA2, PPL, PPM1H, PPP1CB, PPP2R3A, PPT1, PRDX6, PRPS1,
PRSS22, PRSS23, PRSS8, PSAP, PSCA, PTGES, PTGIS, PTGR1, PTMS, PTTG1IP, QPRT, RAB11FIP4, RAB5B, RALBP1, RARRES1, RETREG1, RGL1, RHOBTB3, RNF141, RNF144B, RNF187, RPL13A, RPS27, RTN3, RXRA,
S100A10, SARAF, SASH1, SCARB2, SCD, SCNN1A, SCPEP1, SCRN1, SEMA5A, SERINC1, SERINC3, SERINC5, SGPL1, SGPP1, SH3BP4, SHROOM3, SKAP2, SKIL, SLC17A5, SLC20A2, SLC29A3, SLC2A3, SLC35E2B, SLC38A2, SLC39A1,
SLC39A7, SLC44A2, SLC7A5, SLC7A7, SLC9D1, SMIM14, SORT1, SOX4, SPATS2L, SPINT1, SPINT2, SPP1, SPRING1, SPTBN1, SQLE, SQSTM1, SREBF2, SRI, ST14, STARD13, STAT2, STAT3, STEAP4, STK38, STRA6,
STX7, SUN2, TAB3, TACC1, TACSTD2, TAPBP, TAX1BP1, TAX1BP3, TFPI2, TGFB2, TIMP2, TIMP3, TINAGL1, TINCR, TJP1, TKT, TM4SF1, TM9SF2, TMBIM6, TMC4, TMEM106B, TMEM123, TMEM127, TMEM139, TMEM165,
TMEM45A, TMEM45B, TMEM59, TMEM94, TMOD3, TMPRSS2, TMSB4X, TNFAIP2, TNFRSF21, TNS3, TP53, TPM1, TPM4, TRAFD1, TRAM1, TRIM16, TRIM16L, TRIM29, TRIM56, TRIO, TSC22D3, TUFT1, TXNIP, UBC, UBD,
UBE2H, UBE2J1, UBL3, UGCG, UGT1A6, ULK1, USP9X, VAT1, VGLL1, VGLL3, VPS41, VSIR, WBP2, WNT7B, WWC1, YPEL3, YPEL5, ZBED10P, ZC3H7B, ZFAND5, ZFP36L1, ZYX

Down-regulated or lower (497):
ACLY, ACTR2, ADAMTS12, ADGRF5, AGO2, AHCY, AHSA1, AK2, AKAP12, ALDOA, AMD1, ANLN, ANO1, ANXA1, ANXA5, AP2B1, ARHGAP29, ASAP1, ASAP2, ASPH, ATAD2, ATIC, ATP1A1, ATP1B1, ATP2A2,
ATP5F1B, ATP5MC3, B3GNT3, BAZ1B, BCL2L1, BCL9L, BCLAF1, BOP1, BZW1, BZW2, C1QBP, CAB39, CALB2, CALM2, CAP1, CAPN2, CAPRIN1, CAPZA1, CARD11, CBX3, CBX5, CCNA2, CCNB1, CCND1, CCT2,
CCT3, CCT4, CCT5, CCT6A, CCT7, CCT8, CD44, CD59, CDC37, CDCA7L, CDCP1, CDK1, CEACAM6, CFL1, CHCHD2, CHD4, CKAP5, CLIC1, CLPTM1L, CLTC, CLUH, CMTM4, CNBP, CNOT1, COL6A1,
COLGALT1, CORO1C, COTL1, CS, CSDE1, CSE1L, CTNNAL1, CTNNB1, CYC1, CYCS, DCBLD2, DDB1, DDX18, DDX21, DDX3X, DDX5, DESI1, DHRS2, DHX15, DHX9, DIAPH1, DKC1, DLST, DNAJB1, DNAJB6,
DNAJC10, DNMT1, DNTTIP2, DUSP4, DVL1, DYNC1H1, EBNA1BP2, ECPAS, ECT2, EFHD2, EFNB2, EGFR, EIF1AX, EIF2S1, EIF3A, EIF3B, EIF3C, EIF3E, EIF3I, EIF3M, EIF4A1, EIF4G1, EIF4G2, EIF4H, EIF5,
EIF5A, EIF5B, EMP1, ENO1, EPCAM, EPHA2, ERO1A, ERRFI1, ETF1, ETV4, ETV5, EZR, FAM120A, FAM3C, FARSB, FASN, FERMT1, FKBP1A, FKBP4, FLNB, FN1, FOSL1, FUS, FXYD5, G3BP1,
GALNT10, GAPDH, GART, GATAD2A, GCLM, GCN1, GIPC1, GMPS, GNA12, GNB1, GOT2, GPI, GSPT1, H1-0, H2AZ1, HAT1, HDGF, HEATR1, HIF1A, HK1, HMGA1, HMGA2, HMGB1, HNRNPA1, HNRNPA2B1,
HNRNPA3, HNRNPAB, HNRNPC, HNRNPD, HNRNPF, HNRNPK, HNRNPL, HNRNPM, HNRNPU, HPCAL1, HSP90AB1, HSPA4, HSPA8, HSPA9, HSPD1, HSPE1, HSPH1, IARS1, IGF2R, IGFBP4, ILF3, IPO5, IPO7, IQGAP1, IRAK1,
ITGA2, ITGA3, ITGA5, ITGA6, ITGB1, ITGB5, ITPR3, ITPRID2, JPT1, KARS1, KHSRP, KIF1C, KLC1, KLK6, KPNA2, KPNA4, KPNB1, KRT18, LAMA3, LAMA4, LAMB1, LAMB3, LAMC2, LARP1, LARS1,
LDHA, LDHB, LETM1, LMNB2, LPCAT1, LRPPRC, LRRC59, LRRFIP1, LTBP2, LYPLA1, MACF1, MAGEA3, MALL, MAP1B, MAP4K4, MAPK13, MAT2A, MATR3, MBOAT2, MCFD2, MCM3, MCM4, MCM7, MET, MKI67,
MPRIP, MSH6, MSN, MT-ATP6, MT-CO1, MT-CO2, MT-CO3, MT-CYB, MT-ND1, MT-ND2, MT-ND4, MT-ND4L, MT-ND5, MT2A, MTATP6P1, MTHFD1, MTPN, MYBBP1A, MYBL2, MYC, MYH16, MYO10, NAA50, NACC1, NAMPT,
NAP1L1, NCEH1, NCKAP1, NCOR2, NDC1, NEDD4L, NFE2L3, NIBAN2, NME1, NME2, NOC2L, NOLC1, NOP56, NOTCH2, NPM1, NRP1, NRP2, NSUN2, NT5E, NUCKS1, NUCLEOLIN, NUDC, NUP155, NUP205, NUP210,
ODC1, OLA1, OSBPL3, PA2G4, PABPC1, PAICS, PCDH1, PCNA, PES1, PFN1, PGAM1, PGK1, PHB1, PHLDA1, PKM, PKN1, PLAT, PLAU, PLEC, PLK1, PLXNA1, PMEPA1, PODXL, PPA1, PPIA,
PPIF, PPM1G, PPP1CC, PPP6R1, PRDX1, PRKDC, PRMT1, PRNP, PRPF19, PRPF8, PRRC2A, PRRC2B, PRRC2C, PSMA5, PSMD11, PSMD2, PSME3, PTBP1, PTBP3, PTGES3, PTK2, PTMA, PTP4A2, PTPN11, PTPN12,
PTPRF, PTPRJ, PTPRK, PUF60, PVR, PXDN, PYGB, QSOX1, RAB5IF, RAB7A, RAC1, RACK1, RAD23B, RAI14, RALB, RAN, RANGAP1, RBMX, RDX, RHOC, RPL14, RPL17, RPL18A, RPL24, RPL27,
RPL35, RPL4, RPL5, RPL6, RPL7L1, RPL8, RPLP1, RPS10, RPS2, RPS23, RPS24, RPS3, RRM2, RSL1D1, RTN4, S100A16, SACK1A, SACK1H, SBF1, SCRIB, SDC1, SELENOI, SERBP1, SERPINE1, SERPINE2,
SET, SF1, SF3B3, SFPQ, SFRP1, SIPA1L1, SLC1A5, SLC20A1, SLC25A5, SLC35F2, SLC43A3, SLC7A1, SLCO4A1, SMARCA4, SMC4, SMURF2, SNRNP200, SNRPB, SNU13, SRPK1, SRRM2, SRSF1, SRSF2, SRSF3, SRXN1,
SSR3, SSRP1, STARD7, STC2, STIP1, STK24, STRAP, SULF2, SYNCRIP, TARS1, TCOF1, TCP1, TFDP1, TGFBI, TGM2, TMEM131, TMPO, TNS4, TOMM40, TOMM70, TOP1, TOP2A, TPI1, TPM3, TPX2,
TRAP1, TRBC2, TRIM28, TRIP13, TSC22D1, TSPAN14, TSR1, TTLL12, TUBA1B, TUBA1C, TUBA4A, TUBB, TUBB4B, TUFM, TXN, TXNRD1, U2AF2, UBA2, UBASH3B, UBE2S, UBE3C, UBQLN1, UCK2, USP7, VARS1,
VCP, VDAC1, VOPP1, WDR3, WDR43, WDR77, WNK1, XPO1, XPO6, XPOT, XRCC5, XRCC6, YBX1, YBX3, YLPM1, YWHAB, YWHAE, YWHAG, YWHAQ, YWHAZ, ZFR, ZMIZ2

Gene set: Gefitinib NSCLC-Parental PC9-Gefitinib-tolerant 24hrs GSE75602
Study: GSE75602
